Organism: Homo sapiens
Source: Harmonizome dataset LINCS L1000 CMAP Signatures of Differentially Expressed Genes for Small Molecules
Set type: small molecule perturbation
Association: gene-small molecule associations by differential expression of gene following small molecule perturbation
Measurement: gene expression by L1000 assay

Increased expression (80):
ACTN1 CEACAM6 ASCL1 HBB SRGN P3H2 COL3A1 MALL HEBP2 SERPINB2 DSP BLNK CD9 MYL9 COL1A1 CST1 TNFSF10 SP110 CXADR DTL POLE2 BGN PAWR TACSTD2 TCF4
PCBD1 C7 EDN1 IGKV4-1 SMS AGL PCCB GPNMB 1060P11.3 TPM1 CDH3 KRT18 RNASE3 PPARD IGHD MGP ARHGAP29 IGHM ERO1A LDHB CALD1 SERPINE2 KCNJ16 IGKV1-5 NREP
PRSS23 FHL1 SPAG4 ASNS TAGLN KIF5B DSC2 FILIP1L TGFA JAG1 RGS5 LAMA3 CLC BEX1 RBM34 ITGA8 TCN1 FLNA QPCT MX1 CXCL14 IGFBP2 IGFBP3 GALNT11 IFI27
DEGS1 NR2F2 IGLJ3 IGL CCND2

Decreased expression (45):
DKK1, AKR1C2, SOD2, AKR1C3, ST6GAL1, SERPINB9, SNAP25, ANKRD10, DDX17, UBE2S, TTC39A, MMP1, GALE, TAF10, NEB, MMP3, CLGN, ELOVL5, CKS2, SLC20A1, MYOT, PEG10, BCL6, KLHDC2, EGR3,
SLPI, RDX, AKR1C1, EGR1, TFPI2, ASS1, C3, PHLDA1, IRS2, TMT1A, MUC5B, KYNU, MB, LRIG1, ATP2B1, MAN1A1, IL1B, SAT1, FZD7, MAP4K4

Set: BRD-K99749624_linifanib_HME1_24_h_1.11_um
